# Acenocoumarol

Organism: Homo sapiens
Source: Enrichr library LINCS L1000 Chem Pert Consensus Sigs
Set type: genes differentially expressed after treatment with a drug or compound
Resource: https://maayanlab.cloud/sigcom-lincs/#/Download

Up-regulated or higher (246):
CALML4 GRB14 MAP2K6 STUB1 ZNF586 ZFC3H1 REC8 TAGLN DCHS1 SPARC TNNC1 COL4A5 PTGER2 CXCL2 TAF1D PWWP3A RNASET2 FHOD1 KDM5D CDKN2A MAN1C1 ASRGL1 SLC6A8 ZC3H13 ENO3
SLC2A1 BBOX1 PTHLH NKTR TRAPPC3 TOP2A CLDND1 MAST2 SPAG5 MSLN FBN2 IGFBP2 NES TFF3 CTBP2 SDC3 TSPAN8 ITM2C NCAPG STK10 SORL1 TNS1 LSM5 ID3 HSPG2
RET ADGRG6 WDR6 ZBTB20 FABP1 CCN2 MAGEA6 AOC1 CXCL1 PMS1 NAT1 CD81 EEF1D OXA1L C4BPB HNRNPA1 FOLR1 FKBP9 ALDOB MT1H TNFRSF17 MARCKSL1 GATA6 CDC20 MYH10
IL32 LGALS4 IL11RA RBM34 MSN PLEKHA5 ZYX VAT1 ESR1 PCSK5 GBP1 MT1F ALDH7A1 CALB1 FAT4 OLFM4 SLC39A8 AEBP1 GRK5 IKZF1 RRBP1 TNIP1 MFAP4 ZNF106 MTUS1
METRN MTRR ZBED2 MELK LPCAT1 FRZB ITGA6 OSBPL10 QDPR CIAO3 LAX1 MFSD12 SEL1L3 GALNT3 GIPC2 COL16A1 IGF2BP3 PRPF4 KRT1 COL3A1 MGLL MSX1 PUF60 TMEM204 GGCT
CREB1 LIMA1 UGT2B17 CASP2 BARD1 DDX3Y ABCA6 CAVIN3 AGL SH3BGRL TIMM9 F2RL1 NQO2 CAPRIN2 ANXA6 SLC26A6 MFAP5 MARCKS SCNN1A PSMD5 DDX39A SELENBP1 ITPRID2 PCLAF DPYSL3
OPTN IFI16 MAGEA3 NECTIN3 CPOX BMP4 GOLM1 MECOM LUC7L3 PKP2 HMG20B RHOBTB3 DYNC1I2 TMEM176A CPS1 CNN2 ATXN1 BGN WLS SHCBP1 SORD FBLN5 MT1E NUP85 VNN1
SPOCK2 TMEM176B CASP10 ANK2 TNFRSF1A RFTN1 CA12 CLIC5 IKBKE ABCC5 MZB1 WASHC4 RBM38 ITSN1 KDM3A HSDL2 CXCL14 TRAF5 DGKA PGGHG ADGRA3 LGR4 GSDMB SLC2A5 IPO9
CCN1 GALNT6 PNN WFDC1 SS18L1 TCN1 CCL20 HNRNPA3 PTPRZ1 BMP2 DIPK1A KIF23 HAT1 GAS1 LPP CNDP2 FSTL1 SLC75A1 RPS4Y1 GRAMD1C MFAP2 CCNB1 EIF1AY DNAJC10 NUSAP1
DNAJB6 TPM2 SPRY2 STON1 POU2AF1 PLAT CPNE1 CHD9 PBX1 CDK5RAP3 IFI44 LIPG SKP2 IFRD2 CYFIP2 TACSTD2 ACKR3 HOXB6 PRDX2 MFHAS1 SLC17A9

Down-regulated or lower (248):
ADCY1, ADIPOQ, ADIRF, AGR2, AHR, AHSG, AKAP9, AKR1C1, AKR1C2, AKR7A2, ALB, ALDH1A3, AMIGO2, APOBEC3G, APOH, AREG, ARPC1A, ASNS, ASPH, ATF3, ATP5MG, ATP6V1D, AUTS2, AZGP1, BAMBI,
BCAT1, BEX1, BEX4, BIK, BPIFA1, BTG3, BUD31, C3, CA11, CCL8, CD52, CD59, CD74, CDKN1A, CEACAM6, CES1, CHCHD2, CHGB, CHI3L1, CHI3L2, CITED2, CLDN4, CLIC3, CLU, COCH,
COG7, COL11A1, COL15A1, CPE, CREM, CRIP2, CRYM, CST3, CX3CR1, CXCL13, CYB5A, CYB5R3, DCK, DCT, DDOST, DEFB1, DEPP1, DKK1, DLC1, DLD, DLG5, DLK1, DNAJA3, DNAJB9, DSG2,
DSP, DUSP5, EFHD1, EFNB3, EIF2S3, EIF4A3, EIF5, ELOVL5, ENPP2, EPCAM, EPS8, F13A1, FABP4, FASN, FCER1A, FGG, FIS1, FKBP1B, FPR1, FSD1, FTH1, FUCA1, GABARAPL2, GADD45A, GALNT14,
GBE1, GFRA1, GHITM, GJA1, GLUD1, GLUD2, GNG4, GPR183, GSTM3, GUCY1A1, GZMB, HDDC2, HLA-DMB, HLA-DQB1, HLA-DRA, HLA-DRB1, HSPA8, IARS2, IFRD1, INA, INHBB, INSM1, IRX5, ITGB1BP1, ITM2A,
JUNB, KCNK3, KCNS3, KLF9, KRT18, KRT19, KRT23, KRT7, LDOC1, LHFPL2, LMO3, LPL, LTF, MAGEH1, MAMLD1, MAPK13, MDFIC, MDH2, MET, MGP, MMD, MMP12, MNDA, MPC1, MRPS16,
MS4A4A, MT1M, MUC5AC, NAMPT, NBEA, NDRG2, NDUFA6, NDUFAB1, NDUFB2, NPY, NQO1, ODC1, PCLO, PCSK1N, PCSK2, PDGFC, PEG10, PEG3, PENK, PIK3R1, PLPPR1, PLPPR4, POLR2G, POLR2L, PPIF,
PPL, PPP1R15A, PPP1R1A, PPP3CB, PRKAR2B, PSAP, PSCA, PTGER3, PTP4A1, RAB11FIP1, RAB38, RAB4A, RARRES1, RBM3, RBP4, RELN, RGS1, RIMS2, RNASE6, RTN1, S100A8, S100A9, SCGN, SEMA3C, SERPINA1,
SERPINA3, SERPING1, SF3B5, SIK1, SLC1A4, SLC25A14, SLC25A5, SLC5A6, SMAGP, SMC1A, SNAP25, SORBS2, SORT1, SPP1, STAP2, STARD13, STC2, STEAP1, STK39, SUPV3L1, SYT1, TBC1D9, TF, TFAP2C, TFPI2,
TGFA, TIMM8B, TIMP3, TM4SF1, TMEM14B, TNFAIP3, TNFRSF11B, TOX3, TPD52L1, TSPAN13, TSPAN31, TSPYL5, TUBA1A, TUBB2A, TXNDC9, UCHL1, UFD1, VAMP8, VSIG4, WIF1, WTAP, YPEL1, ZNF331
